Organism: Homo sapiens
Source: Enrichr library Sciplex Drug Perturbation Signatures 2025
Set type: genes differentially expressed after treatment with a drug or compound
Resource: https://jaspar.elixir.no/

Up-regulated or higher (500):
MCAM, CLIC4, CDC25C, ITSN1, HBA2, TBCK, CBX5, CBFA2T2, HOOK3, OSBPL6, KIAA1958, SRPK2, ACVR1, CBFB, MTM1, TUBB6, LUC7L, PITPNA, KDM4B, SMG6, NKTR, DCAF16, CFAP251, HSDL2, ENSA,
CHD4, SBNO1, NSD2, RAB10, ST3GAL3, ZFPM1, ROCK2, CSDE1, POM121, TENT4B, PTGES2, DHDDS, EML4, HERC2, ODF2, AAMDC, CLOCK, MAP3K3, SPAG9, ZNF280B, UBAC1, DHTKD1, TNFAIP8, CHST11, IL6ST,
SLC30A9, PDCD6IP, CNOT4, SUMO2, PTBP1, RB1CC1, FAM149B1, IDI1, THOC2, CLPTM1, KEL, PRKCI, SCD, RANBP9, GCN1, CASS4, DCAF7, COX6C, TTC21B, FGD6, TANGO2, AZIN1, URGCP, LIMA1, KRT18,
HMGA1, METTL8, POLR3A, GPHN, DIAPH3, LRIF1, COX6A1, SOAT1, MTHFR, PLA2G12A, PPP6R3, PTK2, VPS8, H1-10, OTUD7B, SUGT1, RRP1B, KMT2C, ZYG11B, WWOX, H3C12, PARPBP, TNRC6A, SORBS1, HBA1,
DENND5A, MFGE8, GDNF, OGDH, ATG5, FCHSD2, INTS7, VPS41, FAF1, TXNDC16, POTEF, NPL, SNRNP70, ZNF124, KIFAP3, XRRA1, NMT2, FAM117A, TXNRD1, MYO18B, RHPN2, ATP6V0A1, APOLD1, FAM222B, VPS51,
FAM120B, TAF15, RHOBTB3, NDE1, BTRC, SUGP2, NIPBL, GATAD2A, PKNOX1, CEP192, FNIP2, ARHGAP35, BRD4, H3C4, H2BC8, EXO1, KDM4C, RNF216, H3-3B, MPHOSPH9, ESYT2, ELOF1, STAU1, WNK1, PTBP3,
ZBTB35, ATP6V1A, GMDS, RAPGEF2, HSPA9, INVS, NDUFV3, RPLP1, TOP3B, AFDN, ATRX, SORT1, UBE2D2, FAM135A, WDR47, SPTB, KIF2C, PHF20, HBG2, DNAJC16, PI4KA, FBXO9, ZCCHC7, TMSB10, EZH1,
CEP350, SRSF11, ANKRD17, EGFL7, GRIPAP1, GSTK1, MYCBP2, PTK2B, HERC4, ZNF644, LMNA, NUMA1, H2AC6, SCAF11, TUBGCP5, FBXW7, KLHL5, NSUN6, TRA2A, PDE4D, COX5A, ZNF280C, AHCYL2, RAB1A, CLTCL1,
VPS13C, FBXL20, ZNF609, AP1S2, TENM1, FBXO42, UBE2H, SUCO, TBL2, OGFOD1, FBXO11, RNF11, FTL, CST3, GGNBP2, NMNAT1, OGA, TRIM33, ZNF586, PIK3C2A, GMPR, MYO1D, PHF21A, SERPINA2, STAM,
SFTPA2, PRIM2, ADARB1, EMSY, PDPK1, ATOSA, TUSC3, FAM107B, DENND6A, ATP6V0A2, PHIP, KIF4A, HMGB2, CFAP70, FBH1, DLGAP5, MICU2, SQSTM1, CA8, RAB11FIP3, ARHGAP5, TRPC1, SPPL2A, TNRC6B, RBMX,
INSIG1, CAPN7, AHCTF1, PARP4, SASH1, INTS9, BMP1, ASPM, CTNNA1, BIRC6, SPC25, RABGAP1L, KLHL20, WTAP, ACTG1, SLC33A1, RPL8, LDHA, SLC2A13, TRAPPC9, FSCN1, AKAP9, ABHD3, POU2F1, DNAJC9,
HERC1, MAP3K14, ZNF566, KIAA0319L, UBE2L3, TAPT1, MCU, DCAF6, DOCK9, ANLN, DNAJC1, IL23R, ANAPC16, UQCRH, MAN1A1, NFAT5, ATP5F1B, H2BC11, MINK1, YPEL1, TAF3, MARCHF3, DIAPH1, RPL12, STX12,
RPS27A, TGFB1, TXNIP, PRKAR2B, ARL6IP6, PKN2, GCLM, XPO6, CLEC16A, MAN2A1, BTG1, DNA2, B3GALNT2, RPS2, HADH, ACTR2, ASAP1, SMCHD1, IGF2R, CUL7, KIF18B, LGR4, MICU1, EPB41, SLC25A37,
TPI1, STIM2, STT3B, CAVIN1, PRR14L, PPFIA1, MTMR3, EZR, ARID4B, UBA6, DENND4A, ACER3, ZNF398, H4C8, ILRUN, TESK2, TTC3, ESCO1, MRTFA, RBM6, PCNT, CLSPN, APLP2, TFDP2, ACADVL,
PNKD, CYP20A1, ACSL3, BCL6, RABGEF1, KRT8, EIF4E, SEPTIN6, ELL2, FAM234A, COP1, RNF121, IQGAP1, UBL4A, GIGYF2, OSBPL8, CEPT1, KLHDC4, LUC7L3, PTGES3, RTN3, USP49, CTDSPL2, PPA1, FER,
H2BC5, NFATC3, SLC12A2, SCAP, TMEM87A, MIDEAS, PFKP, PHGDH, HECTD4, ZER1, SMC4, ZYG11A, SERP1, SDCCAG8, IMMT, R3HDM1, EP300, CCSER2, RNF10, TMEM65, DOP1B, RERE, MTOR, MAST2, ZNF431,
ENO1, TP63, EFL1, RBM3, RALGAPB, EIF2AK3, ABHD18, DLGAP3, CHORDC1, MARK4, MAVS, GAPDH, NEDD4, SRSF4, CELF1, PPP3CA, BSG, SMIM14, ATP11B, TAX1BP1, ARL15, NT5C2, RAN, ANAPC5, HSPG2,
SPOPL, RELN, TSC22D2, RACGAP1, ACTN4, SNAPC4, KIF1B, DNAJC6, STIL, CCDC88A, MIS18BP1, RSRP1, SETD2, WDR44, ZSWIM6, EIF4G3, STAU2, ARID1A, CENPP, UBE2K, SCLT1, GATAD2B, UIMC1, HBG1, PREX1,
ZFYVE16, BCR, NR2C2, AFF1, KTN1, PKM, GARRE1, LARP1, MACO1, TRIM28, NUMB, FOXK1, TMEM120B, CREB3L2, NUP188, SEC24A, LIN54, NIN, CLTA, MEF2A, VPS13B, STX5, IFT88, RNF138, AHI1,
CDK19, PEAK1, TIMP1, LOC112694756, AGO3, ATAD2, HEATR5B, RNGTT, ACSL1, TBC1D31, CDK8, TYW1B, ITFG1, SRPK1, MAD1L1, HAUS8, TCAF1, SNAP29, SMAD5, PARD6B, BOLA1, NPLOC4, RALY, MFSD11, ABTB2

Down-regulated or lower (498):
TAF1D, ADNP, CMC4, GON4L, RHBDD2, NIBAN1, DCHS2, NNT, MBD5, AIG1, CUX1, ADAMTS14, TMEM209, MAML2, SACK1A, ABL2, PPARD, PICALM, FDPS, ABCE1, SUSD1, XRN1, RACK1, SUPT3H, ARID1B,
PTPRC, LIMS1, CUL1, NGLY1, OSBPL9, PDIA6, SEMA4B, NFIA, USP34, NSD1, SLC44A5, IMMP2L, MYO3B, MSI2, SPRED2, STEAP1B, CMIP, HNRNPM, CHLSN, NDC1, NOL9, HIP1, MFN2, GNL2, UBR5,
KPNB1, STXBP5, LAPTM5, CDC42BPB, SMIM44, TRAM1, TFR2, PARD3B, RAPGEF1, ZEB2, PABPC1, NIPAL3, FHIT, EMP3, PLCL1, PPP2R5E, NBAS, FAM13A, AGPAT3, MCPH1, ACSS2, SEPTIN9, ARL8B, CDC14A, DHRS3,
PLEKHA5, AAK1, DNAJC7, INO80, TNPO2, PTPN7, EXOC4, HSPB1, CC2D1A, PRKAR1B, TRIM27, ADCY7, TM9SF4, HIPK2, ATP2B4, SLC30A5, CCNY, PRKCSH, GRB10, CDKAL1, MARCHF6, POM121C, DNAJC2, ABHD5, TTC28,
ADAMTS3, SLC6A8, PIK3CB, SLC6A6, TANGO6, HMBOX1, PCDH9, LAMP2, SPTA1, NUP62, ANGPT1, ZNF146, BST2, KCNQ5, ERGIC1, RICTOR, MYLIP, YTHDC2, TPST2, TOX4, UBN2, CUL3, SLC43A3, HS2ST1, DLG1,
ATP2A2, FGF13, RRBP1, ZC3H3, CBFA2T3, RCSD1, STRN3, IKZF1, CRPPA, SLTM, LRRC61, INPP5B, WWC2, VWA8, ENPP3, VCL, SBF2, TFCP2, CARD11, DSCAM, MDK, LARS1, DLK1, ABL1, R3HDM2,
SLC39A11, BBX, LIN28B, BCL2L13, KIF5B, RNF169, MINDY2, KIAA1328, ADGRE2, AP1G1, SCFD2, SLC7A5, TFRC, SET, MACF1, TNPO3, PRKCA, CERS6, NUP107, AHCYL1, SCMH1, UBE2Z, AGO2, IGF2BP2, PRKCB,
VAV1, MIA3, BCOR, ADAM17, BICRAL, PRDX5, SND1, IARS1, CDC42BPA, ZNF326, CDK17, AK1, COMT, MYO16, GOLGA2, MED12, NAV1, PCSK6, GLYR1, ATP6V0E1, NCOA3, DOCK8, OPA3, AFG2A, ZNF106,
PRELID2, TRAK1, LRP8, CAB39, CD53, SSBP3, TTC27, AGPS, CAPN2, CDK6, ALDH1A2, TSPAN14, RMND1, AKR1A1, TCF7L2, XIAP, MYB, PPM1H, CHD3, SREBF2, SNX9, UNC13D, ITGB3BP, ANP32B, JMJD1C,
PARN, MTHFD1L, FAM171A1, CMBL, PEX14, SHPRH, PPP6R2, FBXL13, EPC1, CNKSR3, CRADD, NOP58, FLT1, TBC1D5, NALF1, TTC7B, KMT2E, MAP1B, ZDHHC14, NR6A1, GPC5, RHOH, UBE2E3, TPM4, OSBPL3,
FNDC3B, PLCD1, ZNF292, PDIA4, RNF149, ESF1, FAM178B, HDLBP, KMT2A, ARHGAP11A, CTCFL, RNFT2, ANTXR2, ECPAS, GSE1, SPTBN2, HBS1L, HMGCS1, VKORC1L1, GGA3, BSDC1, STAT5B, RAD51B, PPP2R5C, HSP90B1,
SLC25A21, GIPR, ST8SIA6, SF3B3, CEP170, GALNT5, MYL6, NUP214, LIN9, MEIS2, SRGN, UBE2E1, SOX6, P4HB, CCT3, PKIB, TAPBP, LRP12, E2F3, ITGA5, ST6GAL1, ABHD2, KIF2A, XRCC4, GRAP2,
MEF2C, ADGRE5, PTPRR, BMP2K, ANKRD11, CDYL, TRIM37, LRRC41, SORCS1, PHACTR4, BAZ2A, UTRN, KIF13A, TPR, STRIP2, SLC38A1, FYB1, PROC, CPEB3, RGS20, PSMA1, FOSL1, CAPRIN1, THUMPD2, FERMT3,
HPCAL1, RNASE3, RAI14, CLINT1, ITPR1, GATA2, RHOT1, GFOD1, NMU, SETD5, PRKDC, NIPSNAP2, HSP90AA1, BCAT1, ESRRB, RPS5, GNPAT, DYRK1A, PTPRB, HDAC7, PLEC, LCLAT1, GRIN2D, GAB3, XRCC5,
KNTC1, CYRIB, CDCP1, BRAF, ELOVL6, MBOAT7, TET1, MYO1E, SCARB1, CSNK1G2, DSG2, ZFYVE28, SLC1A5, TMEM230, ARHGAP6, PPP1R8, XPO1, PLEKHA4, EIF2S2, TBL1XR1, ABCC4, ZCCHC17, AGAP3, HS3ST3A1, MZT2A,
DNAJC5, RNF111, SQLE, MLLT10, TYW1, TMEM181, HNRNPU, IRAK1, TNRC18, HM13, MUSK, ECM1, RHAG, RPL29, PPP1R9B, TAF4B, MSN, SERBP1, RPRD2, ACACA, HNRNPF, DOCK2, SLC2A3, MED13L, ANK3,
PLCB1, TFPI, ZFPM2, GNGT1, HNRNPD, EIF3I, GNPDA1, GABRG3, RUSC2, PTH2R, SMYD3, WDR59, GNB1, EIF4G1, IGF2BP1, POLG2, ANXA1, TRIM56, MTA3, SEC63, ILF3, PMEPA1, ARHGAP21, ACSL4, NAP1L1,
SIPA1L1, RPL4, WASF2, CLIP1, MRE11, NAA25, PCED1B, IPO7, MTCL2, IQGAP2, GTF2I, LIMD1, FANCD2, GNAQ, ARHGAP24, KSR1, CD44, USP24, RPL37A, NFATC2IP, PCDHB16, SUMF1, MMP12, TMPO, KDM2A,
SDF4, PTPRJ, PANK3, MTDH, TAC4, NOC2L, SLC16A1, NF1, GTF2IRD1, PHF14, ADGRB3, JAK2, FUBP1, SAMSN1, PHKB, SLC7A11, ACSM3, BLTP3A, PDIA3, GTF2H1, MAZ, CLASP2, LRBA, CYB561, ADGRV1,
ETF1, ROBO2, SLC37A3, TIAM2, RAB31, TLE5, PPIP5K2, TCF12, GOLGA4, DDX56, TCF3, CFAP161, RTN4, SETX, EML2, NCAM2, TAF1, CELF2, UCK2, KAZN, MTMR14, ARID2, TBL1X

Gene set: K562 JQ1 100NM 24H
